Organism: Homo sapiens
Source: Harmonizome dataset PerturbAtlas Signatures of Differentially Expressed Genes for Gene Perturbations
Set type: gene perturbation
Association: gene-gene perturbation associations by differential expression of gene A following perturbation of gene B
Measurement: gene expression by RNA-seq

Increased expression (100):
- EFR3A (EFR3 homolog A)
- TRAM1 (translocation associated membrane protein 1)
- LBR (lamin B receptor)
- ARMC1 (armadillo repeat containing 1)
- RAB18 (RAB18, member RAS oncogene family)
- TMEM245 (transmembrane protein 245)
- DCBLD2 (discoidin, CUB and LCCL domain containing 2)
- HPCAL1 (hippocalcin like 1)
- LRRC8A (leucine rich repeat containing 8 VRAC subunit A)
- UHMK1 (U2AF homology motif kinase 1)
- AJUBA (ajuba LIM protein)
- C12orf75 (chromosome 12 open reading frame 75)
- NQO1 (NAD(P)H quinone dehydrogenase 1)
- AOX1 (aldehyde oxidase 1)
- SETD7 (SET domain containing 7, histone lysine methyltransferase)
- UBASH3B (ubiquitin associated and SH3 domain containing B)
- SPRING1 (SREBF pathway regulator in golgi 1)
- FNDC3A (fibronectin type III domain containing 3A)
- HBEGF (heparin binding EGF like growth factor)
- RAC2 (Rac family small GTPase 2)
- DR1 (down-regulator of transcription 1)
- IL6ST (interleukin 6 cytokine family signal transducer)
- GNG12 (G protein subunit gamma 12)
- BMAL2 (basic helix-loop-helix ARNT like 2)
- GCLM (glutamate-cysteine ligase modifier subunit)
- JOSD1 (Josephin domain containing 1)
- CDK6 (cyclin dependent kinase 6)
- NUP58 (nucleoporin 58)
- ITPR3 (inositol 1,4,5-trisphosphate receptor type 3)
- CNTN1 (contactin 1)
- TXNRD1 (thioredoxin reductase 1)
- IQGAP1 (IQ motif containing GTPase activating protein 1)
- COL13A1 (collagen type XIII alpha 1 chain)
- LIFR (LIF receptor subunit alpha)
- ELOVL5 (ELOVL fatty acid elongase 5)
- SEMA4B (semaphorin 4B)
- UACA (uveal autoantigen with coiled-coil domains and ankyrin repeats)
- MIB1 (MIB E3 ubiquitin protein ligase 1)
- CLIP1 (CAP-Gly domain containing linker protein 1)
- RNF11 (ring finger protein 11)
- NDRG1 (N-myc downstream regulated 1)
- SHC1 (SHC adaptor protein 1)
- MICAL2 (microtubule associated monooxygenase, calponin and LIM domain containing 2)
- LSM14A (LSM14A mRNA processing body assembly factor)
- RC3H2 (ring finger and CCCH-type domains 2)
- RIMOC1 (RAB7A interacting MON1-CCZ1 complex subunit 1)
- LTBP2 (latent transforming growth factor beta binding protein 2)
- RDX (radixin)
- NXPE3 (neurexophilin and PC-esterase domain family member 3)
- MGAT4B (alpha-1,3-mannosyl-glycoprotein 4-beta-N-acetylglucosaminyltransferase B)
- ITGAV (integrin subunit alpha V)
- TEAD1 (TEA domain transcription factor 1)
- GLO1 (glyoxalase I)
- KCTD20 (potassium channel tetramerization domain containing 20)
- TMED7 (transmembrane p24 trafficking protein 7)
- NPTN (neuroplastin)
- PCNX4 (pecanex 4)
- LAPTM4A (lysosomal protein transmembrane 4 alpha)
- FTH1 (ferritin heavy chain 1)
- MAN2A1 (mannosidase alpha class 2A member 1)
- IGFBP4 (insulin like growth factor binding protein 4)
- PMAIP1 (phorbol-12-myristate-13-acetate-induced protein 1)
- MAP3K20 (mitogen-activated protein kinase kinase kinase 20)
- FXR1 (FMR1 autosomal homolog 1)
- CALM1 (calmodulin 1)
- ANKFY1 (ankyrin repeat and FYVE domain containing 1)
- GHITM (growth hormone inducible transmembrane protein)
- TSPAN14 (tetraspanin 14)
- TUBA1A (tubulin alpha 1a)
- AGPS (alkylglycerone phosphate synthase)
- CAB39 (calcium binding protein 39)
- ERO1A (endoplasmic reticulum oxidoreductase 1 alpha)
- USP12 (ubiquitin specific peptidase 12)
- USP14 (ubiquitin specific peptidase 14)
- CLIC4 (CLIC family member 4)
- CLIC1 (CLIC family member 1)
- TIMP2 (TIMP metallopeptidase inhibitor 2)
- PUM2 (pumilio RNA binding family member 2)
- REEP5 (receptor accessory protein 5)
- ARL6IP5 (ARF like GTPase 6 interacting protein 5)
- NCKAP1 (NCK associated protein 1)
- KCTD3 (potassium channel tetramerization domain containing 3)
- MMP14 (matrix metallopeptidase 14)
- CDCP1 (CUB domain containing protein 1)
- CDC23 (cell division cycle 23)
- GALNT1 (polypeptide N-acetylgalactosaminyltransferase 1)
- KANK2 (KN motif and ankyrin repeat domains 2)
- NDC1 (NDC1 transmembrane nucleoporin)
- TMSB10 (thymosin beta 10)
- PEG10 (paternally expressed 10)
- ICMT (isoprenylcysteine carboxyl methyltransferase)
- SAMHD1 (SAM and HD domain containing deoxynucleoside triphosphate triphosphohydrolase 1)
- ZNF367 (zinc finger protein 367)
- NEK7 (NIMA related kinase 7)
- ECE1 (endothelin converting enzyme 1)
- CAV2 (caveolin 2)
- LMNB2 (lamin B2)
- HSPB1 (heat shock protein family B (small) member 1)
- ACLY (ATP citrate lyase)
- PLS3 (plastin 3)

Decreased expression (100):
SBF1 SGPP1 SCARB2 UNC13B PRMT6 ADM AKAP12 TERF2IP P3H1 GJA1 NDRG3 COL8A1 ESRRA TFB1M CAMSAP2 RRP12 NECAP2 CWC15 DCP1A RAB21 H2BC12 SLC39A6 VRK1 VRK3 MALSU1
PTEN CNOT8 ABHD10 PNPLA6 SCAMP5 USP48 ZPR1 AP1AR STX18 DUSP7 SUDS3 UIMC1 CEMIP2 INAFM2 ARL5B SLC25A15 MAX TBL1X ARHGAP1 CIAPIN1 POLR2D VBP1 TMEM230 SNRK MDC1
SMPD4 GLTP VTI1B CCL14 STAMBP DPM2 SLAIN1 FAM20B BUD13 ACO2 LHFPL2 MAPKAPK3 RBM27 AMMECR1 FKBP14 ANKS1B ABI1 DDI2 ELP5 KLHL12 KLHL18 NKIRAS1 H1-2 FCHSD2 TP53BP2
GRK6 PRELID1 DCAF11 YEATS4 BRAP MICB TTPAL C12orf43 SPTSSA CHPT1 C6orf120 LIN52 SGSH BNIP3L TCTN3 MECOM RSAD1 DYNC1LI2 RND3 APBA2 ZHX1 RPIA SSU72 DDX10 EVI5

Gene list: Perturb_12249_KD_ESRRA_SRP028155
KD perturbation targeting ESRRA in MDA-MB-231 cell line (Study accession: SRP028155) (PerturbAtlas)
